Organism: Homo sapiens
Source: Harmonizome dataset Carcinogenome Chemical Perturbation Carcinogenicity Signatures
Set type: small molecule perturbation
Association: gene-small molecule perturbation associations by differential expression of gene following small molecule perturbation
Measurement: gene expression by L1000 assay

Increased expression (45):
CHMP6, PPARG, KDM5D, USP9Y, WIF1, EIF1AY, DDX3Y, TIAM1, MNS1, TMEM243, TRIP13, CDC25C, CLNS1A, SLC16A5, TTC12, SKA1, GNA15, AKTIP, NR1H2, DROSHA, RAD51AP1, MCRS1, ACTA2, KBTBD4, SPC25,
RPS6KA1, P4HTM, UFC1, KIF18A, DDX43, TFPT, PKN1, CCT7, ARHGAP10, SPA17, NADSYN1, YEATS4, NUDT18, SLC25A10, NELL2, CARM1, TBK1, OGG1, PDF, DEDD

Decreased expression (69):
HMG20B, DNAJA3, COG2, PAM16, CDC20, GDF15, HMOX2, MSN, UBA1, MGRN1, MSMO1, PYGB, UBN1, ELOVL1, CTNNA3, CAPN3, TYR, CCNL2, GLYR1, BCL2L13, PAQR4, MBNL3, GAK, KDM5C, MLST8,
NPC1L1, EIF2D, LOC124905557, DECR2, TRIM25, PMM2, SLC7A2, HLA-A, MUTYH, EBLN2, ZNF263, SGTA, SZT2, CYP27A1, PTBP1, CACTIN, RHOB, TTC17, APOA1, LORICRIN, MAGT1, SIN3B, SPRR1B, SLC39A2, USP9X,
APOA2, ZNF500, GNPAT, ZC4H2, TRMT2B, APBA3, PRR11, HMBOX1, RAB8B, NDUFB3, CDIP1, SH3GL1, TTC4, NOP14, PDXDC1, MARF1, ABHD18, NDEL1, METTL22

Set: CRCGN015_MCF10A.WT.HP_24H:J06
vinyl toluene 11.11 um perturbation at 24 h in MCF10A.WT.HP (Carcinogenome)
